Organism: Homo sapiens
Source: Harmonizome dataset NIBR DRUG-seq U2OS MoA Box Gene Expression Profiles
Set type: drug perturbation
Association: gene-drug perturbation associations by differential expression of gene following drug perturbation
Measurement: gene expression by RNA-seq

Increased expression (2):
MYL6, VIM

Gene set: BA-16-AB67_0.1uM
Dose=0.1uM, Repaglinide, Insulin Secretagogues targeting ABCC8 (Novartis, 65981)
Link: https://pubchem.ncbi.nlm.nih.gov/compound/65981
